# 28d TZM

Organism: Rattus norvegicus
Source: Enrichr library TG GATES 2020
Set type: genes differentially expressed in rat or human cells and tissues after a compound
Resource: https://toxico.nibiohn.go.jp/english/

Genes (77):
- Ugt2b1 (UDP glucuronosyltransferase 2 family, polypeptide B1)
- Zdhhc2 (zDHHC palmitoyltransferase 2)
- Cemip (cell migration inducing hyaluronidase 1)
- Cela1 (chymotrypsin like elastase 1)
- RT1-CE5 (RT1 class I, locus CE5)
- Ptprj (protein tyrosine phosphatase, receptor type, J)
- Insig1 (insulin induced gene 1)
- Nfkbiz (NFKB inhibitor zeta)
- Dusp6 (dual specificity phosphatase 6)
- Tnfsf13 (TNF superfamily member 13)
- Ptger3 (prostaglandin E receptor 3)
- Acot4 (acyl-CoA thioesterase 4)
- Irx1 (iroquois homeobox 1)
- Osbpl3 (oxysterol binding protein-like 3)
- Wdfy1 (WD repeat and FYVE domain containing 1)
- Adh4 (alcohol dehydrogenase 4 (class II), pi polypeptide)
- Osgin1 (oxidative stress induced growth inhibitor 1)
- LOC102550246 (uncharacterized LOC102550246)
- Pptc7 (protein phosphatase targeting COQ7)
- Cebpb (CCAAT/enhancer binding protein beta)
- Cib2 (calcium and integrin binding family member 2)
- Rt1-ec2 (RT1 class Ib, locus EC2)
- Aldh1a1 (aldehyde dehydrogenase 1 family, member A1)
- Gsta3 (glutathione S-transferase alpha 3)
- Rec114 (REC114 meiotic recombination protein)
- Mafb (MAF bZIP transcription factor B)
- Evc (EvC ciliary complex subunit 1)
- Slc6a9 (solute carrier family 6 member 9)
- Ston2 (stonin 2)
- Gria3 (glutamate ionotropic receptor AMPA type subunit 3)
- Ikbip (IKBKB interacting protein)
- Rchy1 (ring finger and CHY zinc finger domain containing 1)
- Golt1a (golgi transport 1A)
- Abcg5 (ATP binding cassette subfamily G member 5)
- Sik2 (salt-inducible kinase 2)
- Fbxw8 (F-box and WD repeat domain containing 8)
- Clec4m (C-type lectin domain family 4 member M)
- Abcg8 (ATP binding cassette subfamily G member 8)
- Cstpp1 (centriolar satellite-associated tubulin polyglutamylase complex regulator 1)
- Cyp8b1 (cytochrome P450 family 8 subfamily B member 1)
- Arrdc3 (arrestin domain containing 3)
- Bcl6b (BCL6B, transcription repressor)
- Ca3 (carbonic anhydrase 3)
- Pdk4 (pyruvate dehydrogenase kinase 4)
- Rasgef1b (RasGEF domain family, member 1B)
- Arl4a (ARF like GTPase 4A)
- Ppp1r10 (protein phosphatase 1, regulatory subunit 10)
- Ercc8 (ERCC excision repair 8, CSA ubiquitin ligase complex subunit)
- Ahsp (alpha hemoglobin stabilizing protein)
- Slc44a4 (solute carrier family 44, member 4)
- Sds (serine dehydratase)
- Lox (lysyl oxidase)
- Dusp1 (dual specificity phosphatase 1)
- Sult2a6 (sulfotransferase family 2A, dehydroepiandrosterone (DHEA)-preferring, member 6)
- Ddit4 (DNA-damage-inducible transcript 4)
- Rab30 (RAB30, member RAS oncogene family)
- Tob2 (transducer of ERBB2, 2)
- Ppp2r1b (protein phosphatase 2 scaffold subunit A beta)
- Slc38a2 (solute carrier family 38, member 2)
- GM28035
- Tnfrsf9 (TNF receptor superfamily member 9)
- Brd10 (bromodomain containing 10)
- Chmp4c (charged multivesicular body protein 4C)
- Nfkbia (NFKB inhibitor alpha)
- Nfe2 (nuclear factor, erythroid 2)
- Hycc2 (hyccin PI4KA lipid kinase complex subunit 2)
- Cwc25 (CWC25 spliceosome associated protein)
- Ptgfr (prostaglandin F receptor)
- Foxa3 (forkhead box A3)
- NAIP3
- Ugt2b34l1 (UDP glucuronosyltransferase 2 family, polypeptide B34 like 1)
- Zfp207 (zinc finger protein 207)
- Tat (tyrosine aminotransferase)
- Art2b (ADP-ribosyltransferase 2b)
- Zfp503 (zinc finger protein 503)
- Cplane1 (ciliogenesis and planar polarity effector complex subunit 1)
- Myorg (myogenesis regulating glycosidase)
